# TBX6

Organism: Homo sapiens
Source: Harmonizome dataset CM4AI KOLF21J CRISPRi Gene Perturbation Atlas
Set type: gene perturbation
Association: gene-gene perturbation associations by differential expression of gene A following perturbation of gene B
Measurement: gene expression by RNA-seq

T-box 6. This gene is a member of a phylogenetically conserved family of genes that share a common DNA-binding domain, the T-box. T-box genes encode transcription factors involved in the regulation of developmental processes. Knockout studies in mice indicate that this gene is important for specification of paraxial mesoderm structures. [provided by RefSeq, Aug 2008] (NCBI Entrez Gene Database, 6911)

Increased expression (191):
GRM6, ASB12, C19orf67, SHCBP1L, SPINT3, SLC23A1, ALPK2, SLC39A4, SLC9C2, XCL1, PAX9, OR8A1, NXPH4, MAGEA3, CD163, RAX, OR2B6, ELSPBP1, FFAR4, GFI1, NCKAP1L, LGALS2, TSHZ1, TMC8, NMUR1,
PRDM1, CHRNA10, GAD1, SLC10A6, SETSIP, PNOC, GUCY2F, TMEM217, OCM2, KCNE1, ACVRL1, LY6K, LGI1, S100A5, SLC26A4, MAP3K7CL, OR6N1, ST6GALNAC2, KRT80, TAF9B, TMPRSS4, RNF183, LRRN4CL, TAS1R1, EIF2S3B,
PHF24, SPMAP2L, RBM33-DT, GNG5B, FREY1, KASH5, ANKRD40CL, ALPG, VSIR, FGFBP1, FMR1NB, PCDHA7, OR5H6, CD300LG, PVRIG, OR2A25, SPDYE6, ASB15, SLC6A1, PCDHB13, CFAP99, PTH, MS4A13, C1QTNF9, CFAP45,
C10orf67, OLAH, SCN10A, DAO, LRTM3, GOLGA8M, POU2AF1, IRGM, CLEC4E, TREH, CPA2, CAMK2A, RANBP3L, SERPINB10, DQX1, CNTF, MRLN, HAMP, HBE1, TFAP2A, MORC1, PMP2, ALOXE3, IL19, COMP,
CXorf58, GJB6, ERVV-2, CFAP126, ITGAM, SH2D1B, CSDC2, RGS8, HTR1B, RBM24, RIPPLY2, VSTM1, PTPN22, KLK15, KISS1, NRIP2, CMTM5, CHRFAM7A, DMTN, SERPINC1, NNMT, PPEF2, ZC2HC1B, ST18, IL10RA,
SLCO1C1, PADI1, LRRC31, TMEM86A, TMEM86B, SSPN, ABCA10, OR10G3, FCN3, FOSB, PDCD1, OR51A4, CLCNKA, PRSS57, LIMS3, CD22, KCNJ8, SLC36A4, PHLDB2, UNC5A, KDM4C, FSTL1, PROM1, GSPT1, GBE1,
PCOLCE2, DNAJC11, ILDR1, CRYBB3, MTHFS, INSL6, LMX1B, NPIPB8, PDE4A, HTRA3, PCSK9, ANKFN1, CCDC146, RAB5IF, USP34, CEP295, PFDN1, TFF3, CEP70, ERO1A, STK39, CREB1, NMRK1, PARP9, NLRC3,
XKRX, TULP2, PGAP3, NDUFAF1, PIGL, TLE2, KIAA1614, USP10, PDPK1, CSF2RA, COPG1, HELLS, MEST, FGF8, C9orf153, TMEM70

Decreased expression (107):
- APOM (apolipoprotein M)
- HSPB2 (heat shock protein family B (small) member 2)
- C19orf38 (chromosome 19 open reading frame 38)
- INHBA (inhibin subunit beta A)
- SNX31 (sorting nexin 31)
- LEF1 (lymphoid enhancer binding factor 1)
- VPS54 (VPS54 subunit of GARP complex)
- CDH9 (cadherin 9)
- CRIPTO3 (cripto, EGF-CFC family member 3)
- NCEH1 (neutral cholesterol ester hydrolase 1)
- MBLAC2 (metallo-beta-lactamase domain containing 2)
- KCNK15 (potassium two pore domain channel subfamily K member 15)
- TAS2R31 (taste 2 receptor member 31)
- PCDHA9 (protocadherin alpha 9)
- CHRDL2 (chordin like 2)
- IFIT2 (interferon induced protein with tetratricopeptide repeats 2)
- THPO (thrombopoietin)
- LOXL4 (lysyl oxidase like 4)
- SCIN (scinderin)
- TXNDC11 (thioredoxin domain containing 11)
- RIMBP2 (RIMS binding protein 2)
- KCNRG (potassium channel regulator)
- SCAF1 (SR-related CTD associated factor 1)
- CRIP1 (cysteine rich protein 1)
- DNAJC5G (DnaJ heat shock protein family (Hsp40) member C5 gamma)
- CD96 (CD96 molecule)
- GSTT2 (glutathione S-transferase theta 2 (gene/pseudogene))
- CYP4A22 (cytochrome P450 family 4 subfamily A member 22)
- TAS2R46 (taste 2 receptor member 46)
- CKM (creatine kinase, M-type)
- TRHR (thyrotropin releasing hormone receptor)
- ADCY4 (adenylate cyclase 4)
- ADAP1 (ArfGAP with dual PH domains 1)
- MAMLD1 (mastermind like domain containing 1)
- THBD (thrombomodulin)
- IMPG2 (interphotoreceptor matrix proteoglycan 2)
- SCNN1B (sodium channel epithelial 1 subunit beta)
- PFN4 (profilin family member 4)
- LOXHD1 (lipoxygenase homology PLAT domains 1)
- PRDM7 (PR/SET domain 7)
- CASS4 (Cas scaffold protein family member 4)
- CD177 (CD177 molecule)
- PTP4A1 (protein tyrosine phosphatase 4A1)
- LAMP5 (lysosome associated membrane protein 5)
- TLR2 (toll like receptor 2)
- CHAD (chondroadherin)
- LCP2 (lymphocyte cytosolic protein 2)
- RSPH14 (radial spoke head 14 homolog)
- RIIAD1 (regulatory subunit of type II PKA R-subunit domain containing 1)
- TMIGD3 (transmembrane and immunoglobulin domain containing 3)
- RUNX3 (RUNX family transcription factor 3)
- SMIM36 (small integral membrane protein 36)
- ATAD3A (ATPase family AAA domain containing 3A)
- OCEL1 (occludin/ELL domain containing 1)
- NGEF (neuronal guanine nucleotide exchange factor)
- PEX19 (peroxisomal biogenesis factor 19)
- SVEP1 (sushi, von Willebrand factor type A, EGF and pentraxin domain containing 1)
- WAS (WASP actin nucleation promoting factor)
- GABRB2 (gamma-aminobutyric acid type A receptor subunit beta2)
- TMEM234 (transmembrane protein 234)
- HIGD1A (HIG1 hypoxia inducible domain family member 1A)
- PTGES (prostaglandin E synthase)
- BLOC1S3 (biogenesis of lysosomal organelles complex 1 subunit 3)
- LEAP2 (liver enriched antimicrobial peptide 2)
- RSPO2 (R-spondin 2)
- ELL3 (elongation factor for RNA polymerase II 3)
- GLB1L (galactosidase beta 1 like)
- NONO (non-POU domain containing octamer binding)
- RNF8 (ring finger protein 8)
- ZKSCAN7 (zinc finger with KRAB and SCAN domains 7)
- ATP6V0C (ATPase H+ transporting V0 subunit c)
- SKIDA1 (SKI/DACH domain containing 1)
- MED18 (mediator complex subunit 18)
- NRBP2 (nuclear receptor binding protein 2)
- TNFRSF1B (TNF receptor superfamily member 1B)
- MAPK8IP2 (mitogen-activated protein kinase 8 interacting protein 2)
- NFRKB (nuclear factor related to kappaB binding protein)
- NBPF11 (NBPF member 11)
- NEFM (neurofilament medium chain)
- FZD4 (frizzled class receptor 4)
- TECR (trans-2,3-enoyl-CoA reductase)
- GATD1 (glutamine amidotransferase class 1 domain containing 1)
- DARS2 (aspartyl-tRNA synthetase 2, mitochondrial)
- ST6GALNAC5 (ST6 N-acetylgalactosaminide alpha-2,6-sialyltransferase 5)
- MRPS18C (mitochondrial ribosomal protein S18C)
- CCNT2 (cyclin T2)
- NBPF26 (NBPF member 26)
- PLP1 (proteolipid protein 1)
- ZSWIM4 (zinc finger SWIM-type containing 4)
- TTC8 (tetratricopeptide repeat domain 8)
- COL9A3 (collagen type IX alpha 3 chain)
- TMEM229B (transmembrane protein 229B)
- GYPE (glycophorin E (MNS blood group))
- ENOPH1 (enolase-phosphatase 1)
- GLYCTK (glycerate kinase)
- DNER (delta/notch like EGF repeat containing)
- CGREF1 (cell growth regulator with EF-hand domain 1)
- LGALS3BP (galectin 3 binding protein)
- GPR173 (G protein-coupled receptor 173)
- TRPC5 (transient receptor potential cation channel subfamily C member 5)
- LRP11 (LDL receptor related protein 11)
- TANK (TRAF family member associated NFKB activator)
- DLST (dihydrolipoamide S-succinyltransferase)
- NOL3 (nucleolar protein 3)
- RXFP1 (relaxin family peptide receptor 1)
- SUMO4 (small ubiquitin like modifier 4)
- MMD2 (monocyte to macrophage differentiation associated 2)
